Organism: Homo sapiens
Source: Enrichr library LINCS L1000 Chem Pert Consensus Sigs
Set type: genes differentially expressed after treatment with a drug or compound
Resource: https://maayanlab.cloud/sigcom-lincs/#/Download

Up-regulated or higher (247):
ABCC3, ABLIM1, ACKR1, ACTC1, ADAM28, ADAM9, ADCY2, ADO, AKR1C1, AKR1C2, AKR1C3, ALB, ALDH1A1, ANGPT1, ANGPTL4, ANK2, APOBEC3B, APOBEC3G, AREG, ARHGAP25, ARHGEF40, ASPH, ATF3, AURKA, BAG2,
BHLHE41, BSG, CAPN6, CAV1, CCL4, CCL5, CCNB2, CD2, CD320, CD34, CD3D, CD52, CD69, CD83, CD84, CD8A, CENPU, CKS1B, CLDN1, CLIC4, CLIP3, CMAS, COL14A1, COL15A1, COL1A2,
COL3A1, COL4A6, COL5A2, COL6A3, CORO1A, CPA3, CPE, CPQ, CRKL, CRLF1, CSRP2, CST7, CX3CR1, CXCL10, CXCL13, CXCL9, DAAM1, DDX3Y, DHDDS, DHRS2, DLK1, DMD, DNMT1, DUSP1, DUSP2,
DYNC1LI2, EAPP, EFHD2, EGLN3, EIF4E, EMP3, EZR, FGFR3, FGL2, FLNB, FST, FTH1, FZD5, GAL, GCLC, GGT1, GLA, GLB1L2, GLIPR1, GLUL, GNG12, GPC1, GSAP, GSTM3, GZMK,
HACD3, HDC, HDDC2, HLA-DQB1, HMG20B, HMGB2, HOMER3, HOPX, HPGD, HPGDS, HSPA6, HSPB8, HTRA1, ICAM1, IGF2BP3, IGFBP5, IGSF3, IKBKE, IL17RB, IL1RN, IL7R, IMPA2, IPO5, ITM2A, ITPR1,
JAM3, JUP, KCNMB1, KCTD5, KDM5D, KIT, KLRK1, KRAS, KRT1, LCK, LGALS2, LGALS3, LGR4, LITAF, LMNA, LSP1, MAF, MAP7, MAT2A, MATN2, ME1, MICALL1, MIPEP, MKNK1, MTERF3,
MXRA7, MYBL1, MYOF, NCOA2, NDRG2, NFKB2, NOTCH2NLA, NPIPB3, NPR3, NR1H2, NR2F1, NRIP3, NUPR1, P3H2, P4HA2, PAN2, PARP2, PBXIP1, PDZK1, PEG3, PFKP, PGRMC2, PHACTR2, PID1, PIK3CA,
PKP1, PLAGL1, PLEK2, PLOD2, PLPP3, PPOX, PPP1R9A, PPP4R3A, PRF1, PRKCB, PRUNE2, PTGER4, PTN, PXDC1, RAB25, RANBP1, RBPMS, RHOBTB3, RHOF, RNF125, RNF128, RPS4Y1, RSRC1, SCD, SCRG1,
SDC4, SERPINB2, SERPINB7, SH3BGRL, SIK1, SLC27A2, SLC2A1, SLC35A3, SLC38A1, SLC4A4, SLCO4A1, SMS, SNX10, SNX7, SPOCK1, SPON2, SPRR1B, STAP1, STC2, STK26, TBL1X, TENT5A, TESC, TGFBI, TIMP3,
TM4SF1, TMEM106C, TMPO, TNC, TNFAIP8, TNFRSF11B, TP53BP2, TPD52L1, TPSAB1, TPSB2, TRIM29, TSPAN5, TTC39A, TUBB2A, TUFT1, TYRP1, UGT2A3, VCAM1, WFDC1, XCL1, YWHAH, ZNF589

Down-regulated or lower (247):
AAMDC, AASDHPPT, ACP5, ADD3, ADH1B, ALDH1A3, ALDH2, ANKRD10, ANOS1, ANXA3, ARMCX1, ARMCX2, ASAP1, ASRGL1, ATOX1, ATP6V0E1, BEX1, BEX3, BIRC2, BST2, C5, CALCRL, CAPN3, CASP10, CAST,
CCN2, CCNG1, CD40, CD55, CD74, CD93, CDKN1A, CDR2L, CEACAM6, CEACAM8, CEBPB, CEMIP, CEP57, CFB, CFI, CFTR, CH25H, CHD7, CHEK1, CLC, CLEC11A, CLEC2B, CLIC5, CLINT1, CLNS1A,
CNOT4, COL18A1, CRISP3, CRK, CSNK1A1, CXCL6, DACH1, DALRD3, DEFA4, DEFB1, DGLUCY, DMBT1, DNAJA3, DNAJB9, DOK5, ECM1, EDNRB, EEF1A2, EGFL6, EIF3K, ELANE, EMCN, ERAP2, EXOSC4, F12,
FABP1, FABP4, FAR2, FBXL12, G0S2, G3BP1, GAB2, GAPDH, GATA6, GCH1, GIMAP6, GNAS, GPI, GPM6B, GPR137B, GPX7, GSPT2, GSTK1, GSTP1, GULP1, HBP1, HEY2, HLA-B, HNMT, HP,
HTR2B, ICAM2, ID1, ID3, IFI27, IFI44, IFI6, IFRD2, IGBP1, IGFBP2, IL13RA2, IL1R1, IRAK3, IRS2, ITGA4, ITGAE, ITGBL1, JCHAIN, KDM3A, KRCC1, LAMP3, LAMP5, LAPTM4B, LAPTM5, LDLRAD4,
LMO2, LUM, LY75, LY96, LYPD1, MAN2B1, MCL1, MECOM, MGP, MGST2, MID1IP1, MMP11, MMP7, MMRN1, MNAT1, MOXD1, MRPS33, MS4A3, MSL1, MSRB2, MSX1, MT1E, MT1F, MT1G, MT1H,
MT1HL1, MT1X, MT2A, MTUS1, MUC13, MX2, MYH10, MYH14, NDNF, NDUFB1, NNMT, NOX4, NPAT, NPDC1, NRGN, NSA2, NVL, OLFM4, OPHN1, ORMDL2, OXA1L, PAPSS2, PBX3, PCSK1N, PENK,
PFKFB3, PFKM, PIP5K1B, PLAC8, PLS3, PODXL, POLR1D, PRKACB, PRRX1, PTCH1, PTGIS, PUDP, PYCARD, RAB13, RAPGEF2, RECK, REEP1, REEP5, REPIN1, RGS4, RNASE3, RNASET2, RNF103, RNF167, RPS27L,
RRAGD, RTN2, S100A12, SCGB2A1, SCNN1A, SCYL3, SEC14L1, SEZ6L2, SFRP4, SH2B3, SH3YL1, SLC39A8, SLC67A1, SLPI, SMAD6, SOX17, SPCS1, SPRY4, SRGN, SRPRA, STAT3, STC1, STK10, STOM, STUB1,
SV2C, TAC1, TAF10, TCN1, TFAP2C, TFPT, TLR4, TMEM204, TNIP1, TPM2, TPP1, TRIM14, TXNDC9, UAP1L1, UBE2E3, UCP2, WDR26, WFDC2, XPNPEP1, ZC3HAV1, ZEB1, ZNF586

Gene list: SA-1925996
